Organism: Homo sapiens
Source: Enrichr library Disease Perturbations from GEO
Set type: genes differentially expressed in disease samples or models against controls
Resource: http://www.ncbi.nlm.nih.gov/geo/

Up-regulated or higher (299):
CSTB, SSR4, CHI3L1, PSMA4, NUCLEOLIN, MS4A4A, RPL26, DSG3, MRC1, TIMP1, SPP1, PPIB, COL6A3, SAT1, IFITM3, PDIA3, SERPINB3, NME1-NME2, TALDO1, SRGN, CD63, MMP3, BASP1, IGLV1-44, ENO1,
SPRR2B, POMP, ADAMTS5, GSTP1, HLA-DRB5, RPL39, PLP2, MT1G, SFN, C1QB, COX5A, TMBIM1, HIF1A, KRTAP4-7, ARHGDIB, CCL2, DSP, KRT6C, HMGB2, LIPA, HCAR3, MIF, DAB2, ATP5F1E, ACTB,
FCGR2A, RLIM, MT1HL1, CXCL8, SNRPG, TOMM6, RAB5IF, G0S2, CCL19, S100A11, MMP12, FCER1G, NNMT, ITGB2, CTSH, CEBPB, CHI3L2, SERPINB4, LTF, GPX1, FTL, ARPC3, COL15A1, CD47, IFITM1,
GNG5, ANXA2P2, FBN1, SPRR2C, RPL6, S100A2, PLTP, RPS27A, STAT3, LRRC59, PSME2, S100A7, UQCR11, PLA2G2A, HLA-DMB, ACTR3, TPBG, SERPINA3, ATP5PD, KLK6, LCP1, MT1X, GAPDH, TAGLN2, PYGL,
TXNL1, TMSB10, IGHG2, S100A4, C1R, SEC61B, TMSB4X, KRT17, LCN2, SPRR1A, WDR82, SUB1, PSMA6, KRT5, KARS1, AIF1, PFN1, KRT16, SLC16A7, COL4A1, UBE2NL, SPRR1B, LOC100505584, IVL, GLUL,
MT1M, PKM, CCL18, PABPC3, HLA-DRB1, HLA-DPA1, LOC100507328, SAA2, EIF4A1, RPL27A, VCAN, PSMB3, TMA7, UBA52, TMEM176B, TCHH, CDH3, CCL21, EIF4A3, COX8A, NDUFAB1, TUBA1B, FABP4, SNRPD2, LAPTM5,
MIR1244-3, HSPA8, HSPD1, CMTM6, CSF2RB, CTSL, PGK1, ATP5MF, KRT6A, CTSB, FTH1, CD74, S100A9, SRPX, PLSCR1, GGCT, KRT6B, MMP1, PTMAP5, CXCL1, SERPINE2, RPL21, S100A8, SGK1, SOD2,
KRT34, HLA-DPB1, SLC39A14, MMP9, NHP2, NDRG1, SERPINB1, MT2A, TYROBP, OLA1, CYBA, PPT1, C1QBP, PDZK1IP1, GFUS, S100A6, MYD88, LDHA, FCGR3B, MT1E, PSMB4, SH3BGRL3, NOP10, PI3, BLOC1S5,
TIMM8B, ATP5ME, IFITM2, DEFB4A, AQP3, HLA-DRA, LGMN, C1S, RAN, LY6D, VSIG4, RIN2, PERP, IFI27, MT1H, CD24, RAB13, GREM1, CTSS, RPS26, PTMA, NAMPT, IFI30, F13A1, SEC61G,
NME1, IGFBP4, TFRC, KRT14, ARPC2, NXN, MNDA, LAP3, HSPA5, CYAT1, CNIH1, U2AF1, CAP1, LOC728825, TUBA1C, CAPZA1, ADIPOQ, PDLIM1, CDC42, CD163, HMGN2, RPL37, RPN2, S100A10, CLIC1,
KPNA2, TNC, LOC652493, RAB31, ANXA1, B2M, STEAP1, CLCA2, RPS5, H2AZ1, MFSD1, MXRA5, COX7A2, C3, CFL1, PARK7, FABP5, ARPC1B, EIF4G2, GSTO1, WAS, PGAM1, PRSS23, CD53, COL4A2,
FTH1P5, CTSC, RPL36, LYZ, S100P, CD14, HNRNPA2B1, PCNA, TMEM123, AKR1B10, JAK1, IGKC, MSN, TUBB6, PSMC2, P4HB, MT1F, ACP3, IFI16, YBX1, CYFIP1, CLU, GNG10, CXCL14

Down-regulated or lower (301):
ACAT1, ACSBG1, ACSL1, ACTA2, ACTG1, ACTG2, ADD3, ADIRF, AGTR1, AHNAK, AHNAK2, AKR1C1, AKR1C2, ALDH3A2, ALOX15B, ANP32B, ANXA2, ANXA4, ANXA8, APOD, ARL6IP1, ARL6IP5, ATP1B1, ATP5F1A, ATP5F1B,
ATP5F1C, ATP5MG, AZGP1, BEX3, C14orf132, C1QTNF3, CA6, CALM2, CAT, CAV1, CCN5, CCNI, CD59, CD81, CD9, CD99, CDKN1B, CFD, CFH, CHPT1, CHRDL1, CIDEA, CILP, CIRBP, CLDN1,
CLEC3B, CNBP, COL1A1, COL1A2, COL3A1, CPA3, CPE, CPZ, CRYAB, CSRP1, CST3, CST6, CTSK, CTSV, CUTA, CXCL12, CYB5A, CYB5R3, DAZAP2, DBI, DCN, DDAH1, DDX5, DEGS1, DHCR24,
DKK2, DPT, DSC1, DSG1, DSTN, ECM2, EEF1A1, EEF1D, EEF1G, EEF2, EIF1, EIF3CL, EIF3E, EIF3H, EIF3L, EIF4A2, FABP7, FAM114A1, FAR2, FBLN1, FDFT1, FHL1, FN1, FOLR1, FOXC1,
GABARAP, GABARAPL2, GAS1, GATA3, GATM, GLRX, GNAS, GPNMB, GPX4, GSN, H1-0, H3-3B, H3P6, HBA1, HBB, HEBP2, HLA-B, HMGB1, HMGCR, HMGCS1, HMGN3, HNRNPA1P10, HOPX, HSD11B1, HSP90AA1,
HSP90AB1, HSPB1, HTRA1, ID4, IDI1, IGFBP6, IRS2, ISCU, ITM2A, ITPRID2, JTB, KIT, KLF4, KRT1, KRT10, KRT15, KRT2, KRT23, LAPTM4A, LCE2B, LGALS3, LHFPL6, LMBRD1, LORICRIN, LOX,
LUM, LY6G6C, MAFB, MATN2, MATR3, MFAP4, MFAP5, MGP, MGST3, MMADHC, MORF4L1, MSMO1, MXI1, MXRA7, MYH11, MYLK, NACA, NBPF10, NBPF15, NCOA4, NDFIP1, NDUFC2, NET1, NOP53, NR1D2,
NR3C1, NRN1, NSA2, OAT, OGN, OLFML1, OLFML3, OMD, OSR2, P2RY14, PAM, PCNP, PDGFC, PDGFRL, PEBP1, PFDN5, PGRMC1, PIP, PKD1P1, PLPP3, PLS3, PLSCR4, PMP22, POSTN, PPIA,
PPL, PTGDS, PTGES3, PTPRK, PTPRO, RAP1A, RCAN2, RGS5, RHOB, RNASE4, RPL10A, RPL11, RPL12, RPL13, RPL13A, RPL13AP6, RPL15, RPL17, RPL19, RPL22, RPL23, RPL23A, RPL29, RPL3, RPL30,
RPL34, RPL35, RPL35A, RPL36A, RPL4, RPL7A, RPL8, RPL9, RPLP0, RPS15, RPS15A, RPS17, RPS2, RPS23, RPS27L, RPS3, RPS3A, RPS4X, RPS4Y1, RPS6, RPS9, RSL24D1, RTN4, SCEL, SCGB1D2,
SCGB2A2, SEPTIN10, SERINC1, SERINC3, SERPINB5, SERPINF1, SLC12A2, SLC25A3, SLC38A2, SLPI, SNHG32, SOD1, SPARC, SPARCL1, SPINK5, SPTBN1, SRD5A1, SRP9, SRSF5, SYPL1, TACSTD2, TAGLN, TECR, TENT5A, TIMP3,
TMBIM4, TMBIM6, TMEM45A, TMEM47, TMEM59, TOB1, TOMM20, TOMM7, TPM1, TPSAB1, TPSB2, TSC22D1, TSC22D3, TSPAN8, TUBA1A, TXNIP, UBC, UBL3, UGP2, UQCRB, VDAC2, VIM, VPS26A, WIF1, YPEL5,
ZNF91

Gene list: Inflammatory papules (Acne) 6543 human GSE6475 sample 459
Study: GSE6475
